# GSE193258,GSE193259 9 V 8 OSIMERTINIB HUMAN

Organism: Homo sapiens
Source: Enrichr library RummaGEO DrugPerturbations 2025
Set type: genes differentially expressed after treatment with a drug or compound
Resource: https://rummageo.com/

Up-regulated or higher (305):
ABLIM3, ACKR3, ACP2, ACTRT3, ADAMTS2, ADCK1, ADGRD1, AHNAK2, AKR1E2, ALS2CL, ANK1, ANKDD1A, ARAF, ARHGAP4, ARMC12, ARRB1, ASAP3, ATP11B, ATP6V1E1, ATP6V1G2, AURKAIP1, BAG3, BID, BLVRA, BRAT1,
C1QL3, C1QTNF5, C1QTNF6, CA12, CACNA1B, CALHM2, CAMK1D, CAVIN3, CCDC106, CCDC126, CCDC78, CCN3, CDK2AP2, CELSR3, CGB3, CGNL1, CHN1, CHST12, CLCN5, CLDN24, CLTCL1, COG7, COL5A1, COL6A1, COL6A2,
CPNE1, CREB3L1, CREB3L3, CRTAP, CSGALNACT1, CSH2, CST3, CT45A1, CT45A10, CT45A5, CT45A8, CTIF, CTSA, CTSL, CYP27C1, DAAM1, DBH, DGLUCY, DIP2C, DIRAS1, DOCK11, DUOXA1, DYSF, EML1, ERAP2,
EXOC7, FAM161B, FBLN2, FBLN7, FBXL16, FBXO2, FBXO44, FHOD1, FLG, FLRT2, FOXRED2, FPR1, GAL3ST4, GALNT11, GGA3, GLT8D1, GM2A, GMCL2, GNE, GNG7, GPNMB, GPX4, GRAMD1B, GSTA2, GSTO2,
GSTZ1, H1-2, H2BC12, HAGHL, HAPLN4, HEG1, HGFAC, HGSNAT, HHIPL2, HLA-B, HMOX1, HOMER2, HOMER3, HORMAD1, HOXD3, HPS1, HPS4, HTATIP2, HTR3A, IGSF8, IL7R, INSL3, INTS3, IRX3, ITGA5,
IZUMO4, JAKMIP3, JHY, KASH5, KLC4, KLF13, KRTAP5-10, LAMP2, LDHD, LHX3, LIFR, LITAF, LMNB2, LOX, LPCAT2, LRFN3, LRFN4, LRRC56, LXN, LZTR1, MAP3K6, MAP4K2, MAU2, MAZ, MBOAT7,
MCHR1, MEF2D, MEGF6, METTL9, MGAT5B, MICAL1, MIMS2, MKRN3, MMP28, MN1, MOB3A, MYADM, MYO7B, NAGA, NCAPG, NCSTN, NDUFA3, NHERF1, NIPAL2, NLRC3, NLRC5, NPEPL1, NPTXR, OBSCN, OTUD5,
PARP6, PCDHGA12, PCDHGA3, PCDHGB4, PCLO, PDE2A, PDGFRB, PEG3, PELI3, PHLDB1, PLEKHG5, PLEKHO2, PLIN4, PLOD1, PLPP6, PLTP, POMT2, POU3F1, PPP1R3F, PPP2R1A, PRAF2, PSG7, PTN, PTPMT1, PTPRN2,
PTPRS, PYHIN1, QARS1, RAB13, RAB36, RASD2, RASGEF1A, RASL10B, RETSAT, RIMBP3B, RNF113B, RNF185, S100A3, SAMHD1, SEL1L, SELENON, SEMA3D, SEMA3F, SERPINH1, SFTPA2, SFXN3, SH3BP5, SHCBP1L, SIRPA, SLC12A5,
SLC16A2, SLC25A23, SLC25A41, SLC26A6, SLC2A5, SLC35E4, SLC39A9, SLC5A11, SLC7A10, SMARCB1, SMIM29, SNX29, SPARC, SPECC1, STAP2, STON2, STX10, SYF2, SYT5, TAB3, TADA3, TBC1D16, TBC1D5, TDRD9, TGFB3,
THSD4, TIMP4, TLX1, TMEM120A, TMEM151A, TMEM255B, TMEM86A, TMPRSS9, TMSB4X, TNIK, TNS2, TOP3B, TOR4A, TP53I13, TP53INP2, TPGS1, TPST2, TRAK1, TRERF1, TRIM29, TSC2, TSKS, TSPEAR, TSPOAP1, TTYH2,
TYSND1, UMODL1, UNC13D, UXT, VASH1, VPS41, VWA5A, WDR13, WHRN, WIPF3, WIPI1, XKR9, ZDHHC4, ZFP3, ZFPM1, ZFYVE26, ZKSCAN3, ZMIZ1, ZMYND11, ZNF154, ZNF274, ZNF320, ZNF33B, ZNF439, ZNF440,
ZNF506, ZNF556, ZNF646, ZNF676, ZNF714

Down-regulated or lower (428):
ABCB1, ABCC2, ABTB3, ADTRP, ANOS1, APOL1, APPL2, AREG, ARFGEF3, ARHGAP11A, ARHGEF7, ARL5A, ARL6IP4, ARLN, ARPC3, ARSL, ASAP1, ASPH, ASPM, ATAD2, ATL1, ATP1A3, ATP6V1C1, ATP9B, ATXN2,
AURKA, AURKB, B4GALNT4, BARD1, BCL11A, BCL2L15, BEND4, BEX2, BEX3, BICC1, BNIP3, BNIP3L, BOD1L1, BOLA3, BORA, BRCA1, BRCA2, BRDT, BTC, BTF3L4, BTG3, BUB1, C12orf75, C18orf54, CAAP1,
CALHM6, CALM3, CAND1, CCDC198, CCNA2, CCNB1, CCNF, CCNT1, CD200R1, CD2AP, CD302, CDC7, CDCA2, CDCA3, CDK1, CDK4, CDKN3, CELF2, CENPK, CENPU, CEP192, CEP55, CHD7, CKS1B, CKS2,
CLTRN, CMAS, CMTM4, CNOT6, CNTNAP2, COL4A2, COL4A5, CPVL, CRISPLD1, CRYZ, CSTB, CTDSPL2, CYB5R5, CYP2J2, CYRIB, DAPK1, DAZAP1, DBF4B, DCP2, DCPH1, DDX11, DENND3, DEPDC1, DEPDC1B, DERA,
DHDDS, DLX6, DMAC1, DSCAM, DSCAML1, DSG1, ECH1, ECT2, EFR3A, EGFLAM, EGFR, EGLN2, EIF4G3, ELOC, ELOVL7, EMC9, EME1, ENO2, ERCC6L, EREG, ESCO2, EXOSC8, EZH2, FAF1, FAM110C,
FAM135A, FAM162A, FANCD2, FANCG, FANCI, FAR2, FARP1, FBLL1, FBXO21, FGD6, FIP1L1, FOCAD, FOXA1, FOXJ3, FOXM1, FREM2, FUBP1, G2E3, GABRR1, GALP, GAPDH, GAS2L3, GATA3, GLRB, GNG4,
GNS, GPBP1L1, GPR137B, GSPT2, GSTCD, HAUS6, HAVCR1, HDGFL3, HFE, HJURP, HMGA2, HMGN1, HNF1B, HNRNPA1, HNRNPUL1, HNRNPUL2, HOXA10, HOXA3, HOXB2, HOXB7, HOXB8, HOXC10, HS6ST2, IFNLR1, IGF2BP1,
INAVA, INCENP, INSIG2, IPO9, ISL2, ITPRID2, IVNS1ABP, KCNK1, KCTD14, KDM4D, KDM5A, KIF14, KIF22, KIF24, KIF2A, KIF2C, KIF4A, KL, KLHDC4, KNL1, KNSTRN, KNTC1, KRTAP4-1, KSR2, LAMB1,
LDAH, LDHB, LIAS, LIN9, LMNB1, LMO4, LOC100288966, LPCAT1, LRRC40, LRRC8B, LRRN4, LTBR, MACC1, MAD2L1, MAGEB2, MASTL, MDH1, METTL3, MGME1, MICU3, MIS18BP1, MMD, MRPS5, MSL3B, MTAP,
MTF2, MUC13, MYOM2, NALF1, NALF2, NASP, NCAM2, NCAPD2, NCAPG, NCAPG2, NDC1, NDFIP2, NDUFAF6, NEB, NEFM, NEIL3, NEMP2, NFATC2, NFIA, NIPSNAP2, NOTCH2, NR5A2, NRDC, NSD2, NTAQ1,
NUCKS1, NUP107, NUP37, NUSAP1, OLFM4, OS9, PACSIN1, PARD3, PARPBP, PBK, PCSK6, PDPK1, PFN2, PGK1, PGM1, PHB2, PHF19, PHIP, PIK3R1, PIMREG, PIP4K2C, PKHD1, PKIA, PKN2, PLBD1,
PLCL2, PLEKHA5, PLK4, POF1B, POLD3, POLK, POPDC3, POU4F1, PPA2, PRG2, PRIM1, PRKAA2, PRKACB, PRR11, PSIP1, PSME2, PSRC1, PTAFR, PTGR3, PTMA, PTPN13, RAB28, RAB3B, RACGAP1, RAD51AP1,
RAD54L, RASGRF2, RASGRP3, RASSF2, RASSF6, RBM10, RFC3, RFC5, RHNO1, RIMKLA, RLF, RNF10, RNF128, RNF212, RPE, RPL23, RPL5, RPL6, RPL7, RPL9, RPS16, RPS8, RTKN, RUNDC3B, SACK1D,
SAP130, SAPCD2, SCAF11, SDCBP, SEC61G, SEMA4D, SEPTIN2, SERPINE2, SFTA2, SGO1, SGO2, SH3BGRL2, SIKE1, SINHCAF, SIX1, SLC1A1, SLC25A15, SLC6A11, SLC8A1, SLCO1B1, SLCO1B3, SLIT2, SMARCE1, SMOX, SOS1,
SP9, SPESP1, SPRED3, SPTSSB, SRGAP2C, SRSF12, SRSF9, SSR4, SSX3, STAU2, STIL, STK24, STK26, STOML2, SULT4A1, SUMF2, SYT14, TAS2R38, TBC1D30, TBK1, TBX3, TCEA1, TCEANC2, TERF1, TFB1M,
TICRR, TIGD2, TIMD4, TIPE1, TLL1, TM7SF3, TMEM154, TMEM156, TMEM41A, TMEM69, TMLHE, TMPO, TNFRSF25, TNFSF15, TOP2A, TOX4, TPD52, TPI1, TPX2, TRIT1, TRNP1, TSPAN33, TSPYL5, TTK, TTLL4,
TWIST2, TXNDC12, UACA, UBE2K, UBE2T, UBE2W, UPF3B, UQCRH, USP13, USP25, USP46, VEGFC, VOPP1, WASF3, WBP11, WDHD1, WDR17, XCL2, XRCC5, YIPF6, ZC4H2, ZNF280A, ZNF384, ZNF620, ZNF711,
ZNF718, ZNF721, ZSCAN16

Study: GSE193258, GSE193259
